Gene set: Ppar-Gamma 273 Alanine Epididymal GSE151030 1
Species: Mus musculus
Database: Enrichr library RNAseq Automatic GEO Signatures Mouse
Study: GSE151030
Set type: genes differentially expressed between conditions of a GEO RNA-seq study

Up-regulated or higher (250):
0610009L18Rik, 2810408A11Rik, 3110053B16Rik, 5730507C01Rik, 9030624G23Rik, Acacb, Acy1, Adam1b, Adamts15, Adamts18, Aldh1a2, Ank3, Anks3, Anxa11, Apbb2, Apol9b, Atp5k-ps3, Atp6-ps, Bcam, C87436, Ca10, Cacnb3, Calca, Capn6, Ccdc149,
Ccdc24, Ccdc89, Cd209b, Cd209d, Cdkn3, Cgn, Cimip2b, Cish, Clrn1, Cngb1, Cntfr, Col4a6, Cox5b-ps, Crcp, Crtc1, Crym, Cxadr, Cyp21a1, Cyp2d22, Cyp4a31, Cys1, D630036H23Rik, D630039A03Rik, Dcun1d3, Ddi1,
Deaf1, Dhrs11, Dtna, E130308A19Rik, Efcc1, Epb42, Ephx3, Eva1a, Faim2, Fbf1, Fcf1, Fmod, Fxn, Gadd45g, Galntl6, Gcgr, Glra3, GM1000, GM10721, Gm11249, Gm12161, Gm12164, Gm12435, Gm12564, Gm12739,
Gm13340, Gm13392, Gm13597, Gm13669, Gm14017, Gm14018, Gm14445, Gm14845, Gm15190, Gm15459, Gm15789, Gm1972, Gm20949, GM21798, Gm28437, Gm28439, Gm28661, Gm29216, Gm35876, GM43796, Gm4482, Gm6283, Gm6397, Gm6433, Gm6684,
Gm6733, Gm7353, Gm8173, Gm9285, Gm9742, Gpr151, Grb10, Gulp1, H2ac7, Hoxb4, Hspb2, Hunk, Ifitm7, Ighg1, Ighg2b, Ighg3, Ighv2-6, Igkv9-120, Iho1, Il17re, Il1r1, Il33, Isg20, Itga3, Kcnb2,
Kcng4, Kcnk1, Kcnq1, Kcnt1, Kifc3, Kng2, Kri1, Lgi1, Lilra6, Lipo2, Lpcat2b, Lrrc2, Lsr, Ly6g6c, Mc5r, Mcts2, Megf6, Mettl26, Mgst2, Mid1, Mmp9, Mrto4, mt-Atp8, mt-Co1, mt-Cytb,
mt-Nd1, mt-Nd2, mt-Nd4, mt-Nd4l, mt-Nd5, Mtrnr2l7, Myo5b, Nabp1, Naxd, Ncbp2as2, Ndufs6, Nle1, Nr1d2, Odad4, Osbpl10, Pabir1, Pagr1b, Pcbp4, Pde6h, Per2, Pex26, Pgk1-rs7, Pik3r1, Pkdcc, Pkp4,
Plcl1, Podn, Podxl, Prop1, Proser2, Prss8, Prtn3, Ptk7, Ptrhd1, Qtrt1, Rai2, Rarres1, Rasal2, Rasl11a, Retnla, Rfx2, Rhou, Rimklb, Rnf185, RP24-364D22.5, Rpl23a-ps2, Rpl28, Rpp25, Rps12-ps3, Rps13-ps1,
Rps15a-ps7, Rps2-ps10, Rxfp1, Scamp4, Sdhaf1, Sema3f, Sgf29, Six1, Slc12a5, Slc27a1, Slc5a10, Slpi, Snap91, Snrpert, Spef1, Spef1l, Srf, St6galnac2, Stac3, Ston1, Syn2, Syt3, Tagln3, Tcea2, Tenm3,
Tfcp2l1, Timm23, Tmem198b, Tmem214, Tmem38a, Tmem98, Tmod1, Tmtc2, Trim3, Trim45, Trim9, Trnp1, Tro, Tst, Tusc2, Ube2o, Ugt8a, Usp40, Vps72, Wdr59, Whrn, Xlr4a, Yeats2, Zfp13, Zfp934

Down-regulated or lower (250):
Tagap, Oas1g, Pstpip2, Zfp763, Atl1, Gm7701, Ulbp1, Zgrf1, Kif27, Fam221a, Spata21, Edn1, Ptprn, Gm15495, Gm12185, Cyp3a13, Pgap6, A930018M24Rik, Pik3cg, Dao, Gm12934, Depdc1b, Gm10136, Frzb, Gm5313,
Abca9, Ywhaq-ps3, Inmt, Zfp708, AC125149.1, Gm10916, Alx4, Rap2c, GM28048, Ppfia4, Ppp2r5c, Igkv12-46, Shld2, Gm12226, Fhip2a, Gm17229, Nqo2, Pagr1a, Ccdc163, Gm5431, Tbrg4, Zc4h2, Afp, Kctd12, Klra6,
Atf6, Fut4, Pak1, Ighv9-2, Vti1a, Zc3h3, Zfp82, Ehf, Ankrd66, Pou5f1, Smarca5-ps, Adap2, Chd1l, H2bc13, Rps13-ps4, Rpl15-ps2, Slc29a2, Gm12286, Nsun3, Gm45140, Utp6, Xrn2, Rfxank, Prpf40a, Fasl,
Nrip3, Gm10509, Mmp13, Rgs2, Gxylt1, Rp2, Nt5c2, Mrps18c, Catip, Pou5f1-rs13, Otud1, Tspyl5, Gm7206, Zfp994, Slbp, Rps12-ps19, Fmn2, Cd200l1, Pfdn4, Eeig1, Trpm4, Anxa11, Gm7809, Osm, Lipo3,
Raet1d, Cthrc1, Tmprss9, Rgs14, Qrfp, Gem, Abtb3, Slc67a2, Fgfbp3, Pdk1, Zfp120, Taf9b, Cstad, Kcnrg, Spata24, Gdf3, Hacd4, H3f3b, Skint3, Arrb1, Gpr85, Palm3, Oas1a, Slc25a27, Gm15897,
Gm14869, Lactb, Lsm7, Adamts16, Rbm20, Trbv3, Nemp1, Gpr141b, Ldlrad4, 3830403N18Rik, Slc25a12, Cnnm4, Kcna2, Itgbl1, Ccdc27, Engase, Zdhhc9, Cdca7l, Dpy19l1, Adamts10, B3galt5, Zfp933, Sertad2, Gm14117, Rbm45,
GM10571, Spata1, Thsd7a, Slc4a7, Chp2, Lrch4, GM10718, Arid4a, Msh2, 4930522L14Rik, Wbp11, Arl6ip6, Ighv1-72, Trat1, Fam171b, Rasgrp4, Leprot, Iqgap2, 9830107B12RIK, Satb2, Erich5, Frrs1l, Casq1, GM15440, Pkd2l2,
Rnf141, Gm13827, Ifih1, Gm2539, Gm10250, Frem1, Cwf19l2, Rps12, Samtor, Gpr155, Igkv10-95, Gm14411, Tbc1d31, Osbpl3, 4930431P19Rik, A130051J06Rik, Tlr2, Ighj2, Spats1, Tnfrsf17, Utp14a, Bcl9, AI429214, Tmem240, Mcph1,
Gm38317, Alg10, Nfxl1, Ctdsp2-ps, Clec4a1, Atm, Gm18301, BC055324, Niban1, Slc7a4, Abcg3, Mecp2, Rbm12b1, Ccr2, Gm11841, Kdf1, Vsir, Rpl19-ps1, Shisa2, Ighv1-42, Pggt1b, Ppip5k2, 1600012H06Rik, Lancl1, Ddx46,
Ccn5, Npat, Igkv6-14, Cyrib, Drc3, Endod1, GM9747, Jade1, Gm16199, Rbl2, Cntn2, Smc3, Ccr3, Aph1b, Gm5475, Ccl21f, Ezh2, Gm2316, Haus3, Tigd3, Ube2e1, Gm5913, Ppp3r1, Snrpe, Zfp784
